Gene set: LJP006 A549 24H-GSK-2126458-10
Species: Homo sapiens
Database: Enrichr library LINCS L1000 Chem Pert
Set type: genes differentially expressed after treatment with a drug or compound
Resource: https://clue.io/

Up-regulated or higher (152):
ABCC3 ABCG1 AHNAK AKAP13 AMDHD2 AMIGO2 ANKRD36B ANXA3 ASAH1 ATF4 ATP2B1 ATP9A BAG1 BCL2A1 BMERB1 BNIP3L BPGM BTBD3 BTG1 CAMLG CCN3 CCNB1IP1 CCNG2 CD55 CDK19
CDKN1C CHI3L1 CRIP1 DDIT3 DMXL2 DNAJB2 DST DUSP22 DUSP4 EFNB2 EIF1 ELOVL4 ENO2 ENPP2 EPAS1 EPS8 ETHE1 FAM50A FOSB FOSL2 FOXO4 FTH1 FZD7 GAB2 GABARAPL1
GADD45B GATAD1 GNLY GRB10 GRN GSN HBP1 HEBP1 HLA-E HMOX1 HTATIP2 IDS IER3 IGBP1 IGF2R INSM1 IRS2 ITGB4 ITPR3 KCNN4 KDM3A KDM5B KLF4 KLF6 KLF7
KLF9 KLHL24 KRT17 KYNU LAMA3 LAMB3 LAMC2 LGALS3 LOX MAFF MAP3K8 MARCKS MET MGLL MNT MTMR11 MTSS1 MXI1 NDRG1 NEAT1 NPC1 NPC2 NPIPA1 NR4A2 OPTN
P2RX4 PARP6 PDGFA PGGHG PINK1 PKD1P1 PLEKHA5 PLPP3 PNRC1 POLD4 PPP1R15A PRAF2 PTGES PTGS2 RAB9A RARRES1 RELB RHOQ RIOK3 RND3 RRAGC RRAGD RSRP1 SAT1 SCAMP1
SEMA3C SERPINB1 SERPINB6 SLC16A6 SNHG32 SOD2 SOX4 SPOCK1 SST ST6GALNAC2 STX1A SULT1A1 SYNGR3 SYT17 TIPARP TNFAIP2 TPP1 TRA2A TSC22D3 TSPAN31 TXNIP VAT1 VDAC1 VEGFA WDR45
YPEL5 ZNF277

Down-regulated or lower (165):
ABAT ADH1B ALB ARHGAP29 ASF1A ASF1B ATAD2 AURKA BCHE BIRC5 BRCA1 BUB1 C7 CCL19 CCL2 CCNA2 CCND1 CCND2 CCND3 CDC20 CDC25A CDC6 CDC7 CDCA3 CDH1
CDK1 CDK2 CDKN3 CENPA CENPN CENPU CEP55 CHEK2 CKS1B CSE1L CSRP2 CTNNAL1 CXCL14 CYB5A DCXR DDC DHCR24 DHFR DHRS2 DLGAP5 DSCC1 DTL EBNA1BP2 EBP ECT2
EMP2 EPB41L2 EXO1 FABP1 FANCI FEN1 FKBP14 GINS1 GINS2 GINS4 GLIPR1 HAT1 HMGB2 HMGCS1 HMMR HSPA14 HSPA1A IDI1 IPO13 ITGB3BP ITM2A KIF11 KIF18B KIF20A KPNA2
LBR LEF1 LIG1 LMNB1 LRRC17 LSM3 MAD2L1 MCAM MCM10 MCM2 MCM3 MCM4 MCM5 MCM6 MELK MFAP4 MKI67 MSH2 MYBL2 MYCBP NCAPG NCAPG2 NCAPH NEIL3 NEK2
NOLC1 NUDT1 NUSAP1 ODC1 OIP5 ORC6 PBK PCLAF PEG10 PHGDH PNN POLD2 POLE2 POLR3K PPIH PRIM1 PRPS1 PSAT1 PTGDS RAD51 RAD51AP1 RAD51C RAD54B RFC3 RFC4
RFC5 RGS1 RGS2 RIDA RPA3 RRM2 S100A8 SFRP1 SHCBP1 SHMT1 SKP2 SMC1A SMC2 SNRNP25 SNRPG SPARC SPC25 SPDL1 SQLE SRGN SUB1 TBC1D4 TFDP1 TK1 TMEM97
TMPO TOP2A TPX2 TRIM14 TRIP13 TUBG1 TYMS UBE2C UGT2B28 UMPS USP1 VRK1 WDR3 WT1 ZWINT
